Modules of co-essential genes from genome-wide CRISPR screens of cancer cell lines (Wainberg and others, 2021)
Organism: Homo sapiens

Module 240 (enriched for hippo signaling): AMOTL2, ARHGAP35, CAB39, CUL3, DLG5, FAM49B, FHL2, FRMD6, FRYL, KIRREL, LATS2, MAP4K4, MOB4, NF2, NRP1, PDCD10, PICALM, PKN2, PLXNA1, PPM1F, PTPN14, RALGAPB, RAP2B, RNF146, SAV1, STK24, TAOK1, TAOK2, WWC1
Module 241 (enriched for synaptic vesicle membrane): AMPD3, CNGA4, MRVI1, OLFML1, OR51I1, OR52B2, OR52W1, OR56A4, OR5P2, SYT9, TMEM9B, ZNF214
Module 242 (enriched for ATP-dependent DNA helicase activity): ANAPC1, BUB1, DARS, DDX18, ERCC3, IMP4, MCM6, NCAPH, NIFK, ORC4, POLR1B, POLR2D, RANBP2, WDR12, WDR33, ZC3H8
Module 243 (enriched for U4/U6 x U5 tri-snRNP complex): ABCE1, ANAPC10, HSPA13, HYPK, LSM3, LSM5, LSM6, LSM8, NAF1, NOP10, PLRG1, SPCS3, TMA16, TMCO6, TRAPPC11, ZNF511
Module 244 (enriched for positive regulation of cell death): ALYREF, ANAPC11, FTSJ3, GPS1, INTS2, LUC7L3, NOL11, NPLOC4, NUP85, PHB, PSMC5, PSMD12, RPL38, SAP30BP, SRP68, TBCD, TSEN54, USP36, UTP18, VMP1
Module 245 (enriched for anaphase-promoting complex): ANAPC13, ANAPC15, ANAPC5, CDC16, DCTN2, DYNC1LI2, GSG2, MAD2L1BP, PRPF39, SGOL1, SGOL2, SKA1, SKA3, SPAG5, TRNAU1AP, UBE2C, UBE2S
Module 246 (enriched for anaphase-promoting complex): ANAPC7, CSTF2T, IFITM3, KCNMB4, NOXO1, RHBDF1
Module 247: AK5, ANGPTL3, ANKRD13C, ATG4C, BSND, C1orf123, C1orf141, C1orf87, COL24A1, CRYZ, CTBS, CTH, CYR61, DNAJB4, FAM69A, FPGT, GBP5, GPX7, HOOK1, IFI44, IFI44L, ITGB3BP, LRRC40, LRRC7, MIER1, MSH4, NEGR1, PCSK9, PDE4B, PHGDH, PTGER3, RAB3B, RPE65, SAMD13, SLC1A7, TSPAN1, TTLL7, TYW3, USP33, WDR63, ZNF326, ZYG11B
Module 248 (enriched for collagen catabolic process): ACER3, ANGPTL5, ANKRD42, B3GNT6, BIRC3, C11orf54, C11orf70, CCDC81, CCDC82, CCDC83, CCDC89, CNTN5, CREBZF, DCUN1D5, DDI1, DYNC2H1, FAM76B, FOLH1, FUT4, FZD4, GPR83, GRM5, HEPHL1, KDM4D, KDM4E, KIAA1377, MAML2, MMP1, MMP10, MMP13, MMP20, MMP27, MMP3, MMP7, MMP8, MTMR2, NAALAD2, NOX4, OMP, P2RY2, P2RY6, P4HA3, PAAF1, PANX1, PGR, PIWIL4, PLEKHB1, PRCP, PRSS23, RNF169, SESN3, SLC36A4, TMEM133, TYR, WNT11
Module 249 (enriched for embryonic skeletal system morphogenesis): ANKAR, C2orf66, C2orf88, CALCRL, CCDC150, FAM171B, FRZB, FSIP2, HOXD10, HOXD3, HOXD8, ITGA4, MSTN, PDE11A, PDE1A, PPP1R1C, SCRN3, ZSWIM2
Module 250 (enriched for homophilic cell adhesion via plasma membrane adhesion molecules): ABLIM3, ANKHD1, APBB3, CAMK2A, CDC25C, DPYSL3, EIF4EBP3, FAM53C, FCHSD1, HBEGF, NRG2, PCDH12, PCDHA13, PCDHA4, PCDHA5, PCDHA6, PCDHA7, PCDHB11, PCDHB14, PCDHB15, PCDHB6, PCDHGA10, PCDHGA11, PCDHGA2, PCDHGA5, PCDHGA6, PCDHGB1, PCDHGB2, PCDHGB3, PCDHGB4, PROB1, PSD2, RELL2, SIL1, SLC22A5, SLC23A1, SLC4A9
Module 251: ALX1, ANKRA2, FAM155A, KRT82, RSPO4
Module 252 (enriched for negative regulation of JNK cascade): ANKRD11, ATXN7, GPS2, HDAC3, KMT2E, MSL1, NCOR1, SETD5, TAF5L, TBL1XR1
Module 253 (enriched for cytoplasmic stress granule): ANKRD17, CAPRIN1, CNOT3, CNOT4, G3BP1, SERBP1, SRRD
Module 254: ANKRD36, KCNAB2, MC4R, POTEI, RQCD1
Module 255: AGA, ANKRD37, CABS1, CBR4, CLDN24, ETFDH, KLHL2, SGMS2, TRIM61, VEGFC
Module 256 (enriched for establishment of mitotic spindle orientation): ARCN1, BUD13, C11orf57, CCDC84, CHORDC1, CWF19L2, DDX10, DPAGT1, HINFP, HYOU1, INTS4, MED17, MRE11A, NPAT, NUMA1, OSBP, PCF11, POLD3, PRDM10, RPS25, RPS3, SPCS2, SRFBP1, SRPR, TAF1D, TRAPPC4, ZNHIT2, ZPR1, ZW10
Module 257 (enriched for hydrogen peroxide catabolic process): ANKRD50, ARRB1, CCDC127, HPR, KCNK4, PXDN
Module 258 (enriched for cellular response to epidermal growth factor stimulus): ANKS1A, DAB2IP, PTPN12, SLA, THAP7, TPST2
Module 259 (enriched for stimulatory C-type lectin receptor signaling pathway): ACRBP, AKAP3, APOBEC1, ATN1, B4GALNT3, BCL2L14, C12orf4, C12orf57, C1S, C3AR1, CACNA1C, CACNA2D4, CD163L1, CD27, CLEC4C, CLEC4D, CLEC4E, CLEC6A, CLSTN3, CRACR2A, DCP1B, DYRK4, ERC1, FBXL14, FGF6, GALNT8, GNB3, GPR162, IQSEC3, ITFG2, KCNA1, KCNA6, KLRG1, LPAR5, LRRC23, LRTM2, MFAP5, MLF2, NINJ2, NRIP2, NTF3, PARP11, PIANP, PLEKHG6, PRB4, PTMS, PTPN6, PZP, SLC6A12, SLC6A13, TEAD4, TSPAN9, TULP3, VAMP1, WNT5B
Module 260 (enriched for structural constituent of eye lens): ABCB6, ANKZF1, CHPF, CHRND, CRYBA2, CRYGB, CTDSP1, CXCR2, CYP27A1, DNAJB2, FAM134A, GPBAR1, HOXD12, IHH, LANCL1, MARCH4, MOGAT1, MREG, PNKD, PTPRN, SLC11A1, SLC4A3, TMBIM1, VIL1, WNT10A
Module 261 (enriched for mitotic cytokinesis): ANLN, DIAPH3, ECT2, FLII, KIF20A, RAB35, SEPT11, SEPT2
Module 262: ADAMTS10, ANKLE1, ANO8, ARMC6, ARRDC2, B3GNT3, BST2, C19orf44, C19orf60, CC2D1A, CCDC124, CERS1, CIB3, CILP2, CLEC17A, CNN1, COLGALT1, COMP, CPAMD8, CRLF1, CRTC1, DAND5, DNAJB1, DNASE2, EPS15L1, FCHO1, FKBP8, GATAD2A, GDF1, GMIP, GTPBP3, HAPLN4, HOMER3, IFI30, IL12RB1, INSL3, ISYNA1, JAK3, JUND, KCNN1, KIAA1683, KLF2, KLHL26, KXD1, LRRC25, MAP1S, MAST3, MEF2B, MEF2BNB, MVB12A, NCAN, NDUFA13, NFIX, NR2F6, NWD1, OCEL1, OR10H2, OR7C1, OR7C2, PBX4, PDE4C, PGPEP1, PLVAP, RAB3A, RFXANK, RTBDN, SLC25A42, SLC27A1, SLC35E1, SLC5A5, SSBP4, SUGP2, TM6SF2, TMED1, TMEM161A, TMEM221, TMEM38A, TSSK6, UNC13A, USHBP1, YJEFN3, ZNF101, ZNF14, ZNF433, ZNF486, ZNF675, ZNF682, ZNF69, ZNF714, ZNF91, ZNF98
Module 263 (enriched for phosphatidylethanolamine acyl-chain remodeling): ADAL, ADAM10, ANKDD1A, ANP32A, APBA2, APH1B, AQP9, BAHD1, BBS4, BCL2L10, BMF, BNIP2, C15orf43, C15orf48, C15orf53, C15orf54, C15orf62, CAPN3, CASC4, CCNB2, CCPG1, CGNL1, CHRM5, CHRNA7, CILP, CKMT1B, CORO2B, CSNK1G1, DAPK2, DENND4A, DIS3L, DISP2, DLL4, DMXL2, DPP8, DUOX1, DUOX2, DUOXA1, DUOXA2, EID1, ELL3, EPB42, EXD1, FAM227B, FBN1, FBXL22, FOXB1, FRMD5, FSIP1, GANC, GCHFR, GCNT3, GJD2, GLDN, GNB5, GOLGA8B, HDC, IGDCC3, ITGA11, JMJD7, KBTBD13, KIAA0101, LPCAT4, LTK, MAP1A, MAPKBP1, MEGF11, MYO5C, MYZAP, NIPA2, NOX5, NUSAP1, OAZ2, PAK6, PARP16, PGBD4, PLA2G4D, PLA2G4E, PLA2G4F, PLCB2, PLEKHO2, PPIB, PPP1R14D, RASGRP1, RASL12, RMDN3, RPUSD2, SCAMP2, SEMA7A, SERINC4, SHC4, SKOR1, SLC24A1, SLC24A5, SLC27A2, SLC28A2, SLC51B, SMAD3, SNX1, SNX22, SPINT1, SQRDL, STARD9, STRC, THSD4, TLN2, TMCO5A, TMEM62, TMEM87A, TMOD2, TPM1, TTBK2, TYRO3, UBAP1L, UBR1, UNC13C, USP3, USP50, WDR76, ZNF280D, ZNF609, ZSCAN29
Module 264 (enriched for histone H4 acetylation): BRD8, EP400, EPC1, EPC2, ING3, KAT5, MRGBP, MSL1, ZNF208
Module 265 (enriched for mismatch repair): ABCG5, AHSA2, ANTXR1, C2orf61, CCDC85A, CCDC88A, DYNC2LI1, EGR4, ERLEC1, FSHR, GALM, GNLY, GTF2A1L, HAAO, KCNK12, KIAA1841, MCFD2, MSH2, MSH6, NRXN1, OXER1, PLEKHH2, PPM1B, PUS10, SIX3, SLC3A1, STON1, TRABD2A, VAX2, WDPCP
Module 266: AARS, ANXA10, GPRIN1, MEIOB, PARPBP, RAD9B, SCG3
Module 267 (enriched for receptor-mediated endocytosis): ADRB2, ANXA6, CD6, CHPF2, OR4K1, SDCBP2, THY1
Module 268 (enriched for phagophore assembly site): ABHD3, ATP5A1, C18orf21, C18orf32, CCDC102B, CTDP1, CXXC1, ELP2, HAUS1, LMAN1, MC4R, NARS, PIAS2, PIK3C3, RBBP8, RBFA, RPL17, RTTN, SKA1, TCEB3CL2, TRAPPC8, TSHZ1, TXNL4A, VPS4A, WDR7, ZNF236, ZNF24, ZNF407
Module 269 (enriched for glycosaminoglycan biosynthetic process): AOC1, ART4, BTBD11, HEXA, HSPA1A, OGFOD2, PDGFRB, PNLDC1, SLCO6A1
Module 270 (enriched for cation channel activity): ABCB11, AOX1, ATF3, B3GALT1, BBS5, DAPL1, ITPRIPL1, METAP1D, MGAT4A, MYO3B, PLA2R1, RAPGEF4, SCN1A, SCN7A, TANK, TMEM194B
Module 271: AAED1, ALDH1A1, APBA1, C9orf135, C9orf85, CDK20, CKS2, DIRAS2, ECM2, FAM120A, FAM189A2, FBP1, FBP2, FOXB2, GNA14, IDNK, KIF27, NXNL2, OGN, OSTF1, PCSK5, PHF2, PRKACG, ROR2, S1PR3, SEMA4D, SHC3, SLC28A3, SPATA31D1, TMEM252, ZNF169, ZNF782
Module 272 (enriched for negative regulation of Wnt signaling pathway): APC, AXIN1, CSNK1A1, CTNNBIP1, NAA50, PEF1, ZNRF3
Module 273 (enriched for inorganic anion transport): AP5B1, ATG2A, B3GNT1, BAD, BBS1, BRMS1, BSCL2, C11orf80, C11orf84, C11orf85, CAPN1, CARNS1, CCDC87, CCDC88B, CD248, CDC42BPG, CDC42EP2, CHRM1, CNIH2, CPT1A, CST6, CTSF, CTSW, DNAJC4, EHD1, FERMT3, FKBP2, FLRT1, FRMD8, GAL3ST3, GPHA2, GPR137, HNRNPUL2, HRASLS2, KCNK4, KCNK7, LTBP3, MACROD1, MAP3K11, MAP4K2, METTL12, MS4A15, NAALADL1, NPAS4, NRXN2, NUDT22, PACS1, PC, PCNXL3, PITPNM1, PPP2R5B, PRDX5, PYGM, RARRES3, RASGRP2, RCOR2, RELA, RIN1, RPS6KA4, SAC3D1, SCYL1, SIPA1, SLC22A11, SLC22A12, SLC22A25, SLC22A8, SLC25A45, SNX15, SNX32, SPDYC, SYT12, TBC1D10C, TBX10, TIGD3, TM7SF2, TMEM179B, TRPT1, VEGFB, YIF1A, ZBTB3, ZFPL1
Module 274 (enriched for lamellipodium): AMOTL1, APOBEC3H, ARPIN, CHRNA5, HES4, PTPN9, UHRF1BP1L
Module 275: ATP2B4, AVPR1B, C1orf186, C4BPB, CACNA1S, CDK18, CHI3L1, CNTN2, CR2, CRB1, DSTYK, EIF2D, FAIM3, FAM129A, FAM163A, GPR25, IGFN1, IKBKE, IL10, IL19, KIAA1614, KLHDC8A, LAMB3, LAX1, LEMD1, LHX4, LMOD1, LRRN2, MFSD4, MYBPH, NFASC, NMNAT2, PFKFB2, PIGR, PIK3C2B, PM20D1, PRELP, PTPN7, RAB29, REN, RNPEP, SLC26A9, SLC45A3, SWT1, TMCC2, TMEM183A, TMEM81, TMEM9, TNFSF4, TNNI1, YOD1
Module 276 (enriched for phospholipid binding): APOH, ARSJ, DAPP1, ETNPPL, FDCSP, GNRHR, MFSD8, MYOZ2, SLC4A4, TTC29, UGT2B4
Module 277 (enriched for hydrogen peroxide catabolic process): AANAT, ABCA8, ACE, ADAM11, ANKFN1, APPBP2, BCAS3, BZRAP1, C17orf112, C17orf58, C17orf67, C17orf82, CACNG4, CACNG5, CCDC182, COIL, CUEDC1, CYB561, EFCAB3, EPX, FBF1, GALK1, GDPD1, GPR142, HSF5, LIMD2, LPO, MARCH10, METTL2B, MIF4GD, MKS1, MPO, MRC2, MTMR4, MYCBPAP, NT5C, OR4D1, OR4D2, PCTP, PLEKHM1, PPM1E, PRKCA, PRR11, PRR29, RHBDF2, RNFT1, RSAD1, SAMD14, SCPEP1, SEPT4, SLC16A6, SSTR2, STRADA, TBX2, TEX2, USP32, YPEL2, ZACN
Module 278: ACSF3, ANKRD11, APRT, ATP2C2, C16orf46, C16orf74, C16orf95, CA5A, CBFA2T3, CDH15, CDK10, CENPBD1, CHST5, CPNE7, CYBA, DBNDD1, DEF8, DPEP1, EMC8, FAM92B, FBXO31, GALNS, GAS8, GLG1, IL17C, KCNG4, KIAA0513, KLHDC4, MC1R, MTHFSD, PIEZO1, PRDM7, RNF166, SLC38A8, SNAI3, SPATA2L, SPATA33, SPG7, SPIRE2, TCF25, TLDC1, TUBB3, VPS9D1, ZDHHC7, ZFPM1, ZNF276, ZNF469, ZNF778
Module 279: AQP11, BDH2, DMP1, HNRNPDL, MT1HL1, MYH13, SPRY1
